YM-201636
Homo sapiens, Enrichr library LINCS L1000 Chem Pert Consensus Sigs

Set type: genes differentially expressed after treatment with a drug or compound
Resource: https://maayanlab.cloud/sigcom-lincs/#/Download

Up-regulated or higher (247):
IFIT1 NFIL3 LRP8 NSDHL DLD SCD RUBCNL SQSTM1 HMGB3 TCFL5 CCNG2 TTC39A ECM1 FAS S100A10 PGGHG REG1B MX2 DHCR24 CAVIN3 ENO1 POSTN LGALS4 ASCL1 CBX3
MRPS16 RHOB SLIT1 LSS ATP6V1G1 SERPINB4 FDPS CHEK2 UBE2E3 SNX7 HEXB UPP1 KCNJ16 FDFT1 CERS4 ATP5PD CRABP2 HMOX1 PLN MAB21L2 ZNF217 LSM5 LY96 GPNMB CLDN3
CTSK CYP51A1 GRN CUTA IDI1 LRP4 RRAGD CEACAM6 HCFC1R1 AMDHD2 DUSP6 MAMLD1 TXN FCER2 AVL9 TM4SF1 VEGFA IMPA2 RUNX1 KRT20 E2F2 S100A14 THBS2 AIMP2 SATB2
JPT1 GDF15 MMP3 TPSAB1 ENO2 GNPDA1 NUPR1 DEFA5 SPATS2L PHLDA1 BHLHE41 TSC22D3 REG1A SLC2A3 TMEM97 GATA6 RNF5 MX1 ABHD2 MSMO1 AZU1 TAF10 ENOPH1 GPR137B CNIH3
CYB5B METTL9 PDGFRA ELOVL6 PITX2 PNPLA3 PCP4 TM7SF2 NAV2 YWHAZ ATP6V0E1 PFKL LY6D TPP1 KRT1 ISG15 CCN3 EIF1AY HPCAL1 DMXL2 ASAH1 RRAS2 ANK2 BHLHE40 ELF3
CHST2 CTSA RNASET2 MAFB ARRB1 ASPN PLEKHF2 VDAC1 PGAM1 SLCO4C1 RAP2A MXI1 SQLE GEM MYC TBX2 APOBEC3A DPEP1 PTPRE SMPDL3A SDC4 SFTPB PKM TCEAL4 MOXD1
RNF128 SPP1 ZNF43 CSTB FAM162A DCK HMGCR ALCAM ZBTB18 HOXB6 ATP6V0D1 EAPP DYNLRB1 RPS4Y1 IRF7 CALML3 NIT2 FABP7 IFI44 ERG28 GMFB INSIG1 NPC2 GGCT HSD17B7
MAPK6 GLO1 CITED2 KLK12 EBP FADS2 HS1BP3 SLC25A1 SLURP1 ALDOC SOX9 CEMIP ACAT2 MREG DBI PAPSS2 PHLDA2 NREP DSG1 CD9 PANK3 CERS6 COL11A1 SPINK1 BBOX1
FBP1 TMEM14A NQO1 HMGCS1 CXCL14 TLR4 SPRR2B UAP1L1 MGAT4B TALDO1 ARHGAP12 SPG21 MCUR1 OSBPL8 CAPN2 CDKN1B SC5D SUB1 IFI6 VIL1 MVD SREBF2 ZNF706 L1TD1 SPINK5
ACLY EEF1A2 DHCR7 SLC67A1 TPSB2 LGALS3 CD44 ERBB4 TXNDC9 BIN1 HNMT SLC16A6 IL1RAP IFI27 IDH1 NR2F6 DOK5 NEU1 LGR4 LPCAT1 JAG1 SPRY2

Down-regulated or lower (245):
A2M, ABCA8, ABCG1, ACSM3, ACTG2, ACTN1, ADCY7, ADGRG2, ADM, ADRB2, AGO3, AHSA1, AKIRIN1, AKR1B1, ALDH1A1, AMIGO2, AMPD3, ANG, ANXA1, AOC3, APOBEC3G, APOL1, AQP1, ARAP3, ASRGL1,
ATF3, ATG101, AXL, AZGP1, BRD2, C3, CA2, CARD10, CASP10, CAV1, CAVIN1, CCDC69, CCL5, CD40, CEACAM1, CES1, CFH, CHD4, CHGB, CNOT4, COCH, COL15A1, COL4A2, COL4A5, COL4A6,
CP, CPM, CRABP1, CSNK1D, CSNK2A2, CTPS1, CXCL10, CXCL9, CYTL1, DCP1A, DDX21, DENND2D, DHRS2, DHRS9, DIXDC1, DLK1, DNAJC12, DNM1L, EDN1, EFHC1, EFHC2, EIF4G1, EIF5A, ERGIC2, F13A1,
FABP4, FAM107A, FEZ1, FGFR3, FHL1, FILIP1L, FKBP11, FKBP1B, FN1, FOSB, FSD1, FSTL1, FXYD3, FXYD5, G0S2, GABRP, GBP1, GNAS, GNL2, GOLT1B, GPX7, GZMK, HCLS1, HGD, HIC2,
HLA-DQA1, HMG20B, HP, HSD17B6, HSPA1A, HSPH1, IARS2, ID1, IDO1, IER5, IKZF1, IL7R, INA, IQGAP2, IRF1, ITM2C, IVNS1ABP, JAM3, JMJD6, KLRK1, KPNA6, KRT17, KRT23, KRT5, KRT7,
LAMA4, LAMB1, LCN2, LDHB, LEF1, LITAF, LMO2, LOXL2, LRRFIP1, LTF, MAGEA12, MAGEA3, MAGEA6, MAN2A1, MAOB, MAP7, MCAM, MECOM, MED24, MFNG, MGST2, MLF1, MLLT11, MLXIP, MMP9,
MT1M, MT1X, MYCBP, NAA15, NCAM1, NEDD9, NID2, NKX3-1, NLRP2, NNMT, NOP2, NPTX2, NUP214, OFD1, ORM1, PADI2, PCK1, PCSK6, PDGFC, PDZD2, PEG3, PER2, PHACTR4, PLA2G2A, PLAC8,
PLTP, PNMA8A, PPP2R1B, PRAME, PRKACB, PRKAR2B, PRKD2, PSME4, RARRES1, RBP1, RBP4, REXO2, RGCC, RHOBTB3, RHOH, RTN1, RUNX3, S100P, SCGB1D2, SCGB2A1, SCGB2A2, SDC2, SEC14L1, SEC16A, SERPINA3,
SERPINB7, SERPINE1, SEZ6L2, SF3A3, SF3B2, SFRP1, SGCB, SIDT2, SIK1, SLC1A3, SLC26A2, SLC2A10, SLC35G2, SLPI, SMARCA1, SOD2, SORBS1, SORBS2, SPAG6, SPARCL1, SRGN, SSX1, TCF4, TCIM, TFR2,
TGFB1I1, TGFBI, TGM2, TKTL1, TMEM47, TMSB15A, TNFAIP3, TNFSF10, TPD52L2, TPPP3, TRIB2, TSC22D2, TSPAN13, TUBB6, UAP1, UPK1B, URB1, VPS54, VWF, ZNF3
